Set: BRD-K77554836_-666_A375_6.0_h_10.0_um
Species: Homo sapiens
Database: Harmonizome dataset LINCS L1000 CMAP Signatures of Differentially Expressed Genes for Small Molecules
Set type: small molecule perturbation
Association: gene-small molecule associations by differential expression of gene following small molecule perturbation
Measurement: gene expression by L1000 assay

Increased expression (26):
MN1, CD9, JCHAIN, PTGIS, DEPP1, AREG, FHL1, ZBTB16, KANK1, PLEKHM1, CILP, STK39, MYH11, RARRES2, BCL11A, HOPX, ADIRF, TOX3, CRIM1, DDIT4, TNS1, 1060P11.3, PLN, GUCY1A1, SLC47A1,
FILIP1L

Decreased expression (12):
AKR1B10 ANXA3 FABP5 FZD6 LAPTM4B LCN2 LGALS3BP MAGEA12 PLAC8 SLPI TCN1 UBE2S
